BRD-K49375456
Homo sapiens, Harmonizome dataset LINCS L1000 CMAP Chemical Perturbation Consensus Signatures

Set type: small molecule perturbation
Association: gene-small molecule associations by differential expression of gene following small molecule perturbation
Measurement: gene expression by L1000 assay

Increased expression (2):
- SNAP25 (synaptosome associated protein 25)
- COQ8A (coenzyme Q8A)

Decreased expression (2):
- TUBB6 (tubulin beta 6 class V)
- PRKCH (protein kinase C eta)
